Set: LJP007 A375 24H-HG-14-10-04-0.37
Species: Homo sapiens
Database: Enrichr library LINCS L1000 Chem Pert
Set type: genes differentially expressed after treatment with a drug or compound
Resource: https://clue.io/

Up-regulated or higher (52):
ALDOA, AMD1, ANKRD36B, ATP2A2, ATP2B1, ATXN1, BASP1, BEX1, C14orf132, CACNA1A, CAMK2N1, CD52, CDK19, CDKN1B, CHGB, DNAJC6, ECM1, FHL1, GABBR2, GNG4, GPRC5A, IER5, IGF1R, LDLR, LPCAT1,
MAGED1, MAGED2, MEG3, NEFH, NPIPB3, NREP, PDE4DIP, PGBD5, PPP3CA, PTPRC, RHOBTB3, RPS4Y1, RTN2, S100A7, SCD, SELENOP, SEZ6L2, SFTPA2, SNAP25, SPARC, ST18, SVIL, SYT1, TENT4A, TPM1,
WFDC1, WNT5A

Down-regulated or lower (29):
RAB4A, CSTA, SRPX, CXCL14, IL18, NAT1, AQP3, PLAAT3, GATA3, EIF1AX, MATN2, ARL4A, DEFB1, DPT, SLC39A8, CA12, FGFR2, C1S, GRWD1, CXCL6, FLG, EFEMP1, C1R, EPHA3, HMOX1,
RARRES1, MFAP5, CSRP2, COL14A1
